# AR

Organism: Homo sapiens
Source: Harmonizome dataset CM4AI KOLF21J CRISPRi Gene Perturbation Atlas
Set type: gene perturbation
Association: gene-gene perturbation associations by differential expression of gene A following perturbation of gene B
Measurement: gene expression by RNA-seq

androgen receptor. The androgen receptor gene is more than 90 kb long and codes for a protein that has 3 major functional domains: the N-terminal domain, DNA-binding domain, and androgen-binding domain. The protein functions as a steroid-hormone activated transcription factor. Upon binding the hormone ligand, the receptor dissociates from accessory proteins, translocates into the nucleus, dimerizes, and then stimulates transcription of androgen responsive genes. This gene contains 2 polymorphic trinucleotide repeat segments that encode polyglutamine and polyglycine tracts in the N-terminal transactivation domain of its protein. Expansion of the polyglutamine tract causes spinal bulbar muscular atrophy (Kennedy disease). Mutations in this gene are also associated with complete androgen insensitivity (CAIS). Two alternatively spliced variants encoding distinct isoforms have been described. [provided by RefSeq, Jul 2008] (NCBI Entrez Gene Database, 367)

Increased expression (232):
TRIM17, CLDN23, TP63, POTEF, MORN5, CRYGN, NOX3, SHD, OR13A1, ICOSLG, MAMLD1, P2RY8, C19orf67, HOGA1, CYP2J2, ZPLD1, RHOJ, IL32, GRM1, PSD4, IQCN, MAGIX, NIBAN3, APCDD1, TRIM74,
GPR20, SLC39A5, FHL5, FAM90A1, SLC15A5, RIMBP2, CXorf65, SH2D6, CABS1, GJB3, CORT, MYO1G, CD34, DEFB106B, BRINP2, STRA8, EVPL, RTP1, PBDC1, GYS2, SGCG, RNASE7, ZNF804A, TBATA, NPR3,
TREML1, METTL17, LCN12, GNAT1, PCDH8, EYA3, PTGER2, BHLHE40, GPAT2, INSYN1, DUSP8, FIMP1, C9orf43, LMNTD2, PAPOLB, WNT16, RASD1, IMPG1, CIMIP3, ALDOB, TMEM275, CCN6, SMIM45, TMEM238L, OR52P1,
SERTM2, RNF227, CFAP100, CCDC163, CLXN, PLAAT2, TRPA1, OOSP1, S100B, CES3, SPMIP2, EQTN, SCG2, CD1D, IL22RA1, TXNDC8, ZNF467, HES7, SAC3D1, FAM3D, FPR2, C1QTNF1, RUNX3, FKRP, SLC22A25,
ZSWIM2, ITK, LTBP2, KLHL30, PPP2R5D, TOMM20L, TEX19, PKHD1L1, SCNN1D, RAD51AP2, AMIGO1, HPCA, OR56A1, PLAC8, ERICH6, CH25H, ZSCAN4, KCNK2, NT5C1B, CCL27, LRRC46, GPR68, FNDC1, IL17REL, CTAGE4,
CYSLTR1, RRH, DHH, MUC16, CHKB, ZCCHC18, ALDH3B1, PSKH2, CLEC4C, SLC6A12, PDZRN4, OAZ3, MDGA1, KLK5, MAP6, RIPPLY2, EDF1, AMH, FBXO32, DHPS, PITX2, WBP2NL, USP38, IL21R, EVI2A,
CD80, GRAPL, MAGEA12, SPNS3, PADI6, RIIAD1, SPDYE2B, FOXS1, DMRTB1, SLC38A10, EXTL1, OR6B1, FUT6, TTC29, ADGRD1, DAW1, AOAH, CD28, CYP19A1, TAF7, GLDC, ABHD1, PLA2G2C, FADS6, GPR149,
C11orf42, NUTM2A, NUTM2F, C5AR2, PEX12, HABP4, CDC40, TPCN2, ZNF487, SLC35F2, BICDL2, TCERG1, HS3ST5, CYP2B6, PLEKHG4, ACAP3, CFL2, JAGN1, COMMD4, TIGAR, UFSP1, FKBP6, IFT54, SGK3, AKAP1,
PPP1R12B, POLE2, UBAP2L, MPC1, ATN1, FIBP, ARID1B, ZNF700, SLC35F4, ZNF177, AKAP8, TSPAN6, NDST3, HSD17B3, NCAPH, VPS53, CCSER2, GCC1, NDUFA11, OSER1, RNF41, ZFHX3, PTPRM, PLK5, TM9SF2,
ATP6V1E1, ADAM10, CNKSR2, EIF4E3, CDK19, VMA21, EIF4G3

Decreased expression (129):
ZNF816, ME3, SMPD4, CACNB1, NKRF, ZNF382, DNAH11, MYOCD, CDKL2, RAB37, RBM43, MELTF, SEMA6B, PIGA, ZCWPW2, ST8SIA3, SMARCA4, RILP, TTF1, TOP1, PYGL, AGA-DT, GHITM, CCDC85A, CASKIN2,
ZNF410, RHEB, DNAAF11, JCAD, TNK1, ZNF641, VANGL2, LCMT2, SNAI3, ADRA2C, CRABP1, ZNF214, TMEM63B, ZNF653, LATS1, BRIP1, DLD, BRD1, SPOUT1, GPC5, SLC49A3, KDM6B, LRRC10B, H3C7, DUSP13B,
ABCG5, C1orf116, HCRTR1, CATSPER4, OR2A14, SLC11A2, SVEP1, RGS22, P3H3, ECSIT, PPP2R2B, SATB2, ADPRHL1, DRC10, TOR1B, OTX1, PTH2R, HLTF, HTR2B, HCLS1, ADRA1A, LCP1, GCOM1, C3orf49, SERPIND1,
PHLDA2, AURKC, MXRA5, SMIM17, MADCAM1, OPTC, MRO, TMEM88, PLA2G10, SCUBE3, NPY, DHTKD1, DOC2B, CA10, CDC42EP5, SLC22A5, ZNF23, BEST1, TYMP, SERF1A, THSD7B, CA11, ACOT8, SNW1, CLEC2D,
NDUFC2, RNF40, HES6, VASN, PPARGC1B, TIMM29, RAB38, RHBDD1, SMS, CCDC39, ALDH6A1, RIOK1, TTC27, RPAIN, DBP, OCLN, DAG1, FXN, EMB, ARHGAP23, RPP25, DFFA, CERCAM, POM121L2, OGT,
PRX, GAL3ST4, DYNLT2, GALNT18
